Demyelination Remyelination Neuroattenuated Jhmv GSE144911 1
Mus musculus, Enrichr library RNAseq Automatic GEO Signatures Mouse

Study: GSE144911
Set type: genes differentially expressed between conditions of a GEO RNA-seq study

Up-regulated or higher (250):
Axl, Arid5b, Cd52, Herc6, Parp9, Colec12, Man2a1, Gnptab, Gbp6, Rftn1, Rnf149, C3, Got1, Aig1, Soat1, Ero1a, Fat1, Ifi209, Snx10, Myo1e, Lilrb4a, Tgtp2, Fn1, Abcg1, Pld3,
H2-M3, Mx1, Dgkz, Eif4b, Igf1, Cybb, Cd69, Il2rg, Parp14, Plau, Hgf, H2-DMa, Naca, Scd2, Cpq, Ehd1, Slc11a1, Acod1, Mdfic, Gvin3, Rhbdf2, H2-Q4, Cd274, Rap2b, Gpr65,
Ms4a6c, Cxcr4, Gk, Cd22, Fth1, Stat1, Sp100, Gpr137b, Bhlhe40, P2ry14, Stat2, Cd74, Daam1, Tent5c, Ifit2, Rps28, Nampt, Sdc3, Slamf7, Rpl23, Rab7b, Arhgap19, Lpp, Ch25h, Mapkapk3,
Ifi213, Litaf, Gbp5, Fgl2, Lrpap1, Gng12, Ralgds, Galnt7, Tlr2, Gas7, Vim, Csf2ra, Vps13c, Abca1, Osm, Gcnt2, Xdh, Npc2, Hif1a, Rasgef1b, H2-T23, Iqgap1, Iigp1, Samhd1, Tnfaip2,
Rpl31, Il1b, Cxcl16, Cd44, Arrdc4, Tpd52, Atp6v1a, Bbx, Chst2, Mxd1, Pkm, Ccrl2, Gas2l3, Sdcbp, Lyst, Apoe, Nlrc5, Nr4a3, Nfe2l2, Nfil3, Rspo1, Fxyd5, Arhgap24, Cpd, Rps20,
Iigp1c, Spp1, Tmem106a, H2-K1, H2-Q7, Gpnmb, Helz2, St14, Lap3, H2-Q6, Gpi1, Osbpl8, Rtcb, Carmil1, Gvin1, Irgm1, Lyz2, Igf2r, Cd63, Ifi204, Csf2rb, Ptgs2, Ahnak2, Ell2, Tgm2,
Tnik, Tap1, Nceh1, Trim30a, Rpl41, H2-T22, Lmnb1, Ciita, Cxcl10, Rpl11, Timp2, Csf1, Coa5, Tep1, Atg7, Pgap1, Ctsc, H2-Aa, Atad2, Cd72, Ctsb, Fgr, Ly9, Arfgef2, Myo5a,
Sash1, Rnf213, Lgals3bp, Atp1a3, Plaur, Fem1b, Lilrb4b, Adora1, C4b, Pim1, Slc2a6, Rai14, Nrp1, Htt, Gbp3, Gla, Samd9l, Mapkapk2, Slc31a2, Clec7a, Vcam1, Myo9b, Ctsd, Pygl, Lhfpl2,
Rps27a, Oasl2, Rpl37rt, Vegfa, Fblim1, H2-Ab1, Ranbp2, Sp140, AI607873, Oas2, Rufy3, Tmsb10, Scpep1, Gpr35, Hivep3, Abr, H2-D1, Anxa5, Ifih1, Clic4, Thbs1, Pgk1, Aldoa, AIM1, Epb41l3,
Gbp2, Wsb2, Rassf3, Slfn5, Xylt1, Ddhd1, Cd40, Plxnc1, Fnip2, Snd1, Apobec1, Fabp5, Cst7, Mospd2, Rps15a, Ikbke, Optn, Gbp4, Sp110, Mki67, Speg, Rpl32, Itgax, Mfsd12, Il1rn

Down-regulated or lower (250):
Fmnl3, Itga6, Narf, Txnip, Mylk4, Map4k2, Fgd3, Marcksl1, Dmtf1l, Alox5, Serpinf1, P2ry13, Myo18b, Tubb2b, Selplg, Dusp7, Arvcf, Jag2, Eeig2, Add3, Itga9, Dlc1, Dapp1, Smurf1, Cbfa2t3,
Dgka, Ets1, Atp1a2, Gpc6, Clec4a2, Rgs3, Sesn1, Gab1, Lamb2, Card6, Dnajb5, Cited2, Cables1, Fry, Elmo1, Cfh, Mzf1, Gprasp1, Zcchc14, Cd164, Trim36, Il1rl2, Hspa1a, Hexim1, Tsc22d3,
Zfta, Asb2, Hnmt, Gna15, Ptprs, Ltbp4, Gcm1, RP23-221P20.2, Tmem44, Il16, Fos, Akirin2, Bcl9l, Ovgp1, Tppp, Sipa1, Ldlr, Apbb1ip, Sema4g, Prkab1, Arhgap45, Csnk1e, Slco4a1, Prkce, Ltc4s,
Adamts16, Abcb4, Mxd4, 4930444P10Rik, Rnf150, Smad3, Fcrl2, Slc40a1, Ier2, Zfp715, Arhgap27, B4galt4, Glul, Gpr34, Plcb4, Pdcd4, Tuba1a, Gadd45g, Midn, Ecscr, Adcy6, Junb, Rab6b, Gimap6, Adrb2,
Cdk15, Dusp6, Plekhg5, Card10, Evi5, Cysltr1, Rilpl1, Ppp1r10, Bahcc1, Ier5, P3h2, Zfp827, Susd3, Upk1b, Arhgef40, Cbx4, Pnrc1, Nid2, Fosb, Pdlim4, Efnb1, Cdk5r1, Cep68, Filip1l, Dnajb4,
Tcim, Gpr155, Siglece, Arap3, Egr1, Trim47, Fscn1, Cx3cr1, Lats2, Prkca, Cfap46, Myo1b, Itga1, Cald1, Socs3, Mrc2, Ccng2, Ntm, Padi2, Tmem176b, Klf4, Sema4b, Ifngr1, Cass4, Zfpm1,
Siglech, Plcg1, Tmem176a, P2ry12, Rnf144b, Ccr5, Gtf2i, Atf3, Sft2d2, Rrad, Anks6, Mlph, Gm7694, Chsy1, Sipa1l1, Tle3, Gm15807, Nbeal2, Pgcka1, Rhob, Adamts1, Tmem63a, Ubc, Sncaip, Pik3cg,
Eef2k, Snn, Itgb3, Peg10, Adgrg1, Fzd4, Camk2n1, Mtcl2, Ntrk3, Mepce, Jun, Jund, Bank1, Igfbp4, Btg2, St3gal6, Dnajb1, Slco2b1, Tjp1, Ggt5, Slc2a5, Nrip1, Rapgef5, Arl4d, Cmya5,
Klhdc8b, Klf6, Sall1, Col15a1, Ceacam1, Atp13a5, Jam2, C5ar2, Arsb, Mib2, Hpgd, Asap3, Smap2, Mtus1, Nhsl2, Numb, Afap1l1, Atp8b1, Dusp8, Ppm1l, Gabbr1, Il6ra, Lrba, Rtn1, Gpr84,
Cebpd, Ache, Klf3, Gcc1, Vsir, B4galt3, Cask, Dock9, Cd276, Rgs2, Zfp710, Klf2, Sox4, Erf, Idh2, Cst3, Ppp1r15a, Pip4k2a, Chst7, Sparc, Klf7, Arhgap31, Ddit3, Itpripl1, Gpr165
